Organism: Homo sapiens
Source: Enrichr library HDSigDB Human 2021
Set type: gene signatures collected for Huntington's disease research
Resource: https://www.hdinhd.org/

Genes (108):
LIMK2, KANK1, TMEM255A, NRSN2, RBM28, MAGEL2, SPARC, LY6H, POLR2A, ZBTB20, ERGIC3, ANTKMT, SPINT2, KRT1, SCO2, FZD7, FKBP14, OLIG1, LIPE, CACHD1, WTIP, ARMCX6, PTPDC1, LZTS2, NRIP2,
SAMD14, PATJ, GPRASP2, CRACD, GPX3, PMCH, BAIAP3, ATAD2B, PTPRO, TEX261, PCDH8, TMEM130, FAM234A, ITIH3, FGFR1, TIMP2, ZCCHC12, ECE2, GPLD1, PLCD4, SLIT1, HAP1, NPR2, PRKDC, TRH,
DNAJB2, PHACTR2, CLN3, HMGCS2, WDR6, GALNT2, PSD2, PMCHL1, NNAT, IRF2BP1, RDM1, VWA5A, SLC6A11, PRMT2, RAB9B, HCRT, INSYN2B, ZCCHC3, AHI1, PCDH20, VAT1, ZNF219, PCDHGB5, PMCHL2, DLK1,
ZCCHC18, ZDBF2, TRHR, ABCA7, ADGRG1, TPPP3, CNNM3, HM13, MID1, WHRN, CBLN1, KLC4, SMOC1, PRPSAP1, NUMA1, ZIC2, LTBP3, NYNRIN, RCN3, GALNT16, KNDC1, ERH, MRGPRE, CALB2, SFMBT2,
GAA, LMAN2L, CTXN2, IRS4, AMOTL1, ARMCX5-GPRASP2, LATS2, IRF3

Gene list: Genes Down-Regulated In WT Vs R6/1 Both Treated With AAV2/1-control GSE139847
Study: GSE139847
